GSK525762A
Homo sapiens, PTMsigDB

Category: sites that change under a drug in P100 assays

Proteins with sites that go up (50):
- NCOR2 (nuclear receptor corepressor 2): S67 up
- RBM10 (RNA binding motif protein 10): S89 up
- SIPA1L1 (signal induced proliferation associated 1 like 1): S1508 up
- PLEKHA5 (pleckstrin homology domain containing A5): S855 up
- PAK4 (p21 (RAC1) activated kinase 4): S104 up
- PCYT1A (phosphate cytidylyltransferase 1A, choline): S329 up
- AFAP1 (actin filament associated protein 1): S548 up
- ATRX (ATRX chromatin remodeler): S1527 up
- CDK2 (cyclin dependent kinase 2): Y15 up
- ARHGEF12 (Rho guanine nucleotide exchange factor 12): T736 up
- TRIM28 (tripartite motif containing 28): S473 up
- CTNND1 (catenin delta 1): T310 up
- BCLAF1 (BCL2 associated transcription factor 1): S268 up
- ABI1 (abl interactor 1): S183 up; S225 up
- RRAS2 (RAS related 2): S186 up
- HSPB1 (heat shock protein family B (small) member 1): S78 up
- ARHGEF17 (Rho guanine nucleotide exchange factor 17): S546 up
- GLI2 (GLI family zinc finger 2): S970 up
- NCOA3 (nuclear receptor coactivator 3): S857 up
- TOP2B (DNA topoisomerase II beta): S1581 up
- RPS6 (ribosomal protein S6): S236 up
- PHLDB1 (pleckstrin homology like domain family B member 1): S324 up
- MAP4 (microtubule associated protein 4): S14 up
- BAG3 (BAG cochaperone 3): S173 up
- NOLC1 (nucleolar and coiled-body phosphoprotein 1): S538 up
- NPM1 (nucleophosmin 1): T199 up
- NEFM (neurofilament medium chain): S672 up
- ZNHIT6 (zinc finger HIT-type containing 6): S25 up
- AHNAK (AHNAK nucleoprotein): S5099 up; T4564 up
- CDK1 (cyclin dependent kinase 1): Y15 up
- DYNC1I2 (dynein cytoplasmic 1 intermediate chain 2): S81 up
- ASAP3 (ArfGAP with SH3 domain, ankyrin repeat and PH domain 3): S286 up
- RRP15 (ribosomal RNA processing 15 homolog): T19 up
- NHSL1 (NHS like 1): S1089 up
- RTKN (rhotekin): S106 up
- PRKD2 (protein kinase D2): S197 up
- GAPVD1 (GTPase activating protein and VPS9 domains 1): S466 up
- TAB2 (TGF-beta activated kinase 1 (MAP3K7) binding protein 2): S450 up
- USP20 (ubiquitin specific peptidase 20): S413 up
- DNTTIP1 (deoxynucleotidyltransferase terminal interacting protein 1): S161 up
- IRS2 (insulin receptor substrate 2): S915 up
- MACF1 (microtubule actin crosslinking factor 1): S1376 up
- DAP (death associated protein): S51 up
- TTYH3 (tweety family member 3): S496 up
- CARHSP1 (calcium regulated heat stable protein 1): S30 up
- ARFGEF1 (ARF guanine nucleotide exchange factor 1): T1083 up
- TOM1L2 (target of myb1 like 2 membrane trafficking protein): S479 up
- CDK3 (cyclin dependent kinase 3): Y15 up
- PLEC (plectin): S4386 up; T4367 up
- TMEM100 (transmembrane protein 100): S121 up

Proteins with sites that go down (55):
- BRIP1 (BRCA1 interacting DNA helicase 1): S1237 down
- C11orf58 (chromosome 11 open reading frame 58): S17 down
- CDCA3 (cell division cycle associated 3): S68 down
- CEP170B (centrosomal protein 170B): S1179 down
- CTPS1 (CTP synthase 1): S562 down
- DBNL (drebrin like): S275 down
- EDC3 (enhancer of mRNA decapping 3): S161 down
- EIF3A (eukaryotic translation initiation factor 3 subunit A): S584 down
- EIF3F (eukaryotic translation initiation factor 3 subunit F): S258 down
- EIF4ENIF1 (eukaryotic translation initiation factor 4E nuclear import factor 1): S670 down
- FOSL2 (FOS like 2, AP-1 transcription factor subunit): S200 down
- FOXK2 (forkhead box K2): S398 down
- HNRNPA3 (heterogeneous nuclear ribonucleoprotein A3): S14 down
- HNRNPU (heterogeneous nuclear ribonucleoprotein U): S26 down
- HSF1 (heat shock transcription factor 1): S363 down
- HUWE1 (HECT, UBA and WWE domain containing E3 ubiquitin protein ligase 1): S1084 down
- JPT1 (Jupiter microtubule associated homolog 1): S87 down
- JPT2 (Jupiter microtubule associated homolog 2): S173 down
- LMNA (lamin A/C): S22 down
- MAP1B (microtubule associated protein 1B): S614 down
- MISP (mitotic spindle positioning): S394 down
- MLF2 (myeloid leukemia factor 2): S238 down
- MLXIP (MLX interacting protein): S9 down
- MORC2 (MORC family CW-type zinc finger 2): T717 down
- MSL1 (MSL complex subunit 1): S126 down
- NOC2L (NOC2 like nucleolar associated transcriptional repressor): S672 down; S673 down
- NOP2 (NOP2 nucleolar protein): S732 down
- NUCB1 (nucleobindin 1): S86 down
- PABIR2 (PABIR family member 2): S25 down
- PAICS (phosphoribosylaminoimidazole carboxylase and phosphoribosylaminoimidazolesuccinocarboxamide synthase): S27 down
- PDLIM1 (PDZ and LIM domain 1): S130 down
- PDS5B (PDS5 cohesin associated factor B): T1301 down
- PEA15 (proliferation and apoptosis adaptor protein 15): S116 down
- PEAK1 (pseudopodium enriched atypical kinase 1): S281 down
- PHC3 (polyhomeotic homolog 3): S842 down
- PKP1 (plakophilin 1): S155 down
- PPIG (peptidylprolyl isomerase G): S687 down
- PPP1R18 (protein phosphatase 1 regulatory subunit 18): S530 down
- PRPSAP1 (phosphoribosyl pyrophosphate synthetase associated protein 1): S177 down
- PXN (paxillin): S303 down
- RANBP2 (RAN binding protein 2): S788 down
- RBM26 (RNA binding motif protein 26): S127 down
- RBM34 (RNA binding motif protein 34): S14 down
- RFC1 (replication factor C subunit 1): T506 down
- RGPD3 (RANBP2 like and GRIP domain containing 3): S789 down
- RSF1 (remodeling and spacing factor 1): S570 down
- SETD2 (SET domain containing 2, histone lysine methyltransferase): T2056 down
- SH3GL1 (SH3 domain containing GRB2 like 1, endophilin A2): S288 down
- SHROOM2 (shroom family member 2): S974 down
- SRRM1 (serine and arginine repetitive matrix 1): S450 down
- SURF6 (surfeit 6): T229 down
- TCF20 (transcription factor 20): S1019 down
- USP24 (ubiquitin specific peptidase 24): S1141 down
- WDR43 (WD repeat domain 43): S77 down
- WRNIP1 (WRN helicase interacting protein 1): S65 down

Proteins with sites that go both ways (3):
- LRRFIP2 (LRR binding FLII interacting protein 2): S328 down; S320 up
- SRRM2 (serine/arginine repetitive matrix 2): S1694 up; S2581 down; T983 down
- ZC3H18 (zinc finger CCCH-type containing 18): S487 down; S868 up
